Silenced gene: BTG3
Species: Homo sapiens
Database: CM4AI KOLF21J CRISPRi Gene Perturbation Atlas, Harmonizome

Up-regulated genes (237):
TMEM115, ANGPTL6, BDKRB2, OTOR, HYAL3, SDS, MINDY2, HOATZ, PSG8, MRGPRX3, TAS2R19, S100Z, CIMIP7, EPPIN, HPGDS, AMER3, TMPRSS11D, FADS6, SLC31A2, INSM1, FAIM2, MYL12A, PTCRA, CX3CR1, CPB2,
ERVW-1, PGA3, STOML1, IL17B, GOLGA8K, SPRN, GAPDHS, CCNI2, ZACN, CNR2, EIF4E1B, DNAJC9, RWDD1, IDUA, CARD9, HJV, BAIAP3, HCK, THEM5, PTPRZ1, GAD1, LCORL, MRPL16, SPDYA, ERMN,
FMO2, SIK2, ZNF517, GRK7, LAD1, MPC2, IL12RB1, KCNJ2, PAQR4, CFC1, BCORL1, CLEC7A, BTBD16, FOSB, ABCC6, ENPP1, MS4A7, GNLY, TEX46, SULT1B1, ZNF99, FSCN1, TINAG, SELENOM, PRSS36,
TMEM242, GALNT15, INHA, CXXC1, REC114, SLC13A5, CALR3, PRRT4, F2, TCF7L2, PTPRH, GBP3, UTS2, TUBA4B, CMPK2, GPR149, OR9H1, LY6K, RARS1, MAGED4, MAB21L2, ELOVL3, ACP3, GPR68, IGF2,
C11orf91, PIERCE1, APOA1, TSNAXIP1, CCR6, HORMAD2, MR1, DNTTIP1, PARP10, PPP1R3G, C7orf33, SPEF1, OR52A5, UGT2B7, LEP, FOXS1, NPHP1, MPZL2, C8orf89, SPDYE2B, LDHC, LRCOL1, TMEM190, LONRF2, GUCY1A1,
LYL1, FLRT3, MINPP1, BFSP2, HGF, CCDC198, LCN2, H3-7, CYP2C8, KLHL35, DRAXIN, BTK, C2CD4A, SSTR5, MYPN, TACSTD2, ABHD8, GABRG2, SLC11A1, RNF207, CYP4A11, TXNDC8, SEPHS2, CFAP100, SAA2,
STAB1, BOLL, GAPDH, PRB1, SPATS1, TEKT5, OAS3, RSAD2, CHRD, CCN5, C11orf87, LRCH4, TMCO5A, VPS4A, SLC25A26, TP63, POLM, MYOM3, LITAFD, SLC37A2, TMEM40, TMEM221, TEX48, FGR, CFP,
PTP4A2, SHC2, PDPN, MSR1, FOXN4, ZPLD1, MLN, CYB5A, TBX1, C2orf15, CEL, HSPA1L, DYRK2, LGALS7B, DMPK, CERS3, HMX1, ATP10B, NMU, PTP4A1, CSNK2A3, KLRF2, OR14J1, SERPINE1, COX7A1,
CC2D2B, MUC1, THEM6, CNTN2, TPBGL, ZNF98, LRRIQ3, TNFSF15, SLC36A3, VEGFD, SHB, ERICH6, AADACL4, MS4A13, EDN1, CRTAC1, FCRL5, GOLGA6B, UBXN10, CFAP206, ATG4D, CD80, AMPD1, IRF7, GNAT3,
TXLNB, WNT8B, CFAP45, CFAP119, TAMALIN, DCTD, BCO1, LOXHD1, B3GNT3, GPRASP3, ARHGAP20, PMEL
